# FLT3 knockdown 96h HEPG2

Organism: Homo sapiens
Source: Enrichr library L1000 Kinase and GPCR Perturbations
Set type: genes differentially expressed after knockdown, knockout, mutation or overexpression of the named gene
Resource: https://clue.io/

Up-regulated or higher (300):
MYCT1, DMWD, ZNF549, ATG4B, SCN2B, PTPN12, ST20, SAFB2, NPHS1, PDE6A, ARHGEF18, MLL4, NOL12, NFYA, WIZ, PDX1, DCAF8, SIK2, EPM2A, TAOK2, EGFR, BACE2, NEUROD2, CFAP410, TBC1D22B,
UNC5C, CBLN1, GID4, STK25, TRMT9B, AKAP17A, KCNC1, MAP3K13, CDH15, LPAL2, RXRB, LIMK1, CACNA1I, MEF2D, GGA1, IDUA, H2AC16, RGS12, MAPRE3, VPS13B, NLGN3, KLHL20, CUL9, FHIP2B, MYCN,
TPSD1, BRSK2, PLXNB1, R3HCC1L, POLR2J4, KCND3, ZNF324B, DNAH7, AP5Z1, PPARA, SH2B1, SPACA9, NCOR1, MAPK8IP3, LTB4R, MAST1, DGCR8, ADRA1D, HEXA-AS1, ABCG4, ILRUN, GRM1, SLC14A2, MYO3A, KCNAB2,
ZZEF1, ZBTB22, TRAPPC10, PVT1, HSPBAP1, CDK10, DIS3, MYL10, TSPY1, PNPLA2, KIAA0408, DRD4, PRPF3, POGZ, GRM4, LARGE1, ZBTB14, PHAF1, ZNF148, MECP2, DTX3, SNRNP70, SPTBN5, CC2D1A, TRPV1,
ANKMY1, ANKRD26, MEGF8, SNCA, LATS1, NFYB, ULBP1, AMELY, TCL6, TAPBP, IQCE, ADAM22, RASA3, INTS3, B3GALT1, ZNF614, OR7C1, ETFB, FAF2, SPATA6L, NEUROG3, SARDH, ADARB1, CPLX2, TRGV5,
DENND5B, SLC2A11, TP53AIP1, ABHD6, DLG4, MLYCD, TBKBP1, GABRQ, FLJ11292, PIK3R4, SNPH, CIAO3, HDGFL3, KCNJ9, FBXW11, CEP104, NOL10, ZNF318, WSCD2, CSNK1D, SH3PXD2A, ZNF235, ZNF771, PDCD1, RASSF8,
ADRA1A, CDK5R1, PCDHGA3, CACNG2, RANBP10, TNRC6B, VWA7, PRO2964, NYX, CROCCP3, LOC202181, NFX1, NPHP4, LZTS1, HECTD3, SCRN3, RAB28, ZNF669, DPY19L1P1, TTC38, NUDT7, ABHD8, TCP10L3, CRTC1, IGF2-AS,
RABEP2, PLCH2, CNTNAP3B, DPF3, KIF5C, SRF, PRPF38B, MCM3AP, IGFALS, IFT140, BTN1A1, EPN1, CRYBB2P1, CASR, GPR135, ELAC1, DOHH, H2AC15, POGLUT1, ZNF8, RANBP3, TNR, SCAND2P, FRMD4A, ESPN,
CAPN10, ZBTB7A, UNC13A, SLC9A3, EXOC7, OR1F2P, IL36A, CDKN2B, BCL2, C8orf44, FOXO4, MBL1P, KLF17P1, TAS2R14, EMX1, ZSWIM8, TBR1, BFSP1, TRPV5, NPAS1, CNOT3, TOM1L2, MTHFSD, PPIEL, CABP1,
MAGIX, CLCN7, RPL23AP53, DNM2, TMEM63A, DYRK1B, ERICH1, GNAT1, PPP1R10, CYTH1, EPS15L1, AKAP13, SUPT7L, BRD7P3, PHF24, ART4, PCDHGA11, PHF1, GRTP1, ADRB3, ZBTB17, MYH15, ADAM20, FOXD2, CHRNA4,
FEV, PLEKHM2, RRN3P1, IFNW1, GLI1, BCAT2, ZNF335, SIGLEC8, NEUROD6, APBA1, MSH3, GTF3C1, SLC1A6, ZNF358, MTOR, ALDOAP2, CYP2U1, CCKAR, DEDD, ARMH3, GTPBP1, SUMO1, MAU2, CELF3, R3HDM1,
PSD, PSME3IP1, CHD8, PRKACG, PDE7B, CAMK2A, MTRF1L, MAST2, OSBPL7, PRKN, CDK20, HAAO, GPR37L1, ADCYAP1R1, PRSS53, TAF6L, NT5M, KCNAB3, RNF40, CCDC106, SYP, ZER1, ZFTRAF1, NPR2, BTK

Down-regulated or lower (300):
A4GNT, ABCB8, ACAP2, ACRV1, ACTR1B, ADAM18, ADCY10, ADISSP, ANGPT4, ARPP19, ATP6V0A2, ATP8B3, ATXN7L1, AUNIP, AVPR1A, B3GNT4, BICDL1, BMP3, BMP8B, BRAF, BRF1, BUB3, CARD14, CASP2, CBFA2T2,
CCIN, CD300C, CDC14A, CDC73, CDX4, CELA3A, CELA3B, CENPS, CEP135, CHAT, CINP, CLCN2, CLDN11, CLOCK, COMMD4, COQ7, CPED1, CPT2, CRACDL, CRHR1, CRYBG2, DCAF4, DDX28, DHX29, DLEU2,
DLX6, DMAC2L, DMC1, DOC2B, DR1, DRICH1, DSCR4, DUT, E2F1, EDA, EEF1A1, EEF1AKMT2, EEF1G, EFCAB11, EIF5B, ELK4, EXOSC2, FAHD2A, FAM204A, FAM76A, FAM90A1, FANCA, FBXO22, FGF6, FOXE3,
FSHR, FZD9, G6PC2, GAD2, GCAT, GDF15, GFER, GFRA3, GIPR, GJA9, GLI2, GLOD4, GP6, GP9, GPR27, GPR6, GRIN2B, GUCA1A, GUCA1B, GUCY2F, H3-4, HEXB, HFE, HIGD1B, HOXC5,
HTR1D, IFT25, IL12RB1, INCENP, INSL6, IRGC, ITPK1, JAK3, JMJD4, KCNA10, KCNH2, KCNK15, KIF25, KIF25-AS1, KISS1, KMT2D, KRT37, KRT8, KRT83, KSR1, LALBA, LCMT1, LCOR, LGALS1, LGALS14,
LIMD1, LINC00652, LINS1, LMTK1, LMTK2, LOC100131532, LOC100287483, LOXL3, LRRC42, LRRC8B, LRRN2, LSM12, LYZL6, MAGEB1, MAGEC2, MAK16, MAP3K8, MAS1, MBD2, MCAT, MIF, MOS, MPL, MTIF2, MUS81,
MYNN, NCKIPSD, NDUFAF5, NDUFB2, NECAB3, NEU3, NME1, NOCT, NPM1, NSL1, NSUN7, NUBP1, NUP214, NXPH3, OPA1, OPN1SW, OR10C1, OR10J1, OR11A1, OR1G1, OR7E156P, OSGIN2, OVOL2, P4HA1, PAPOLA,
PCYT1B, PEX13, PFKFB2, PIGK, PITPNM3, PIWIL1, PLA2G2E, PNLIP, POLR3B, POP7, POT1, POU3F4, PPIL6, PPM1G, PPP6R3, PRAMEF12, PRLR, PRPH2, PRRG2, PSG9, PSMD9, PSME1, PTGER1, PTPRJ, PTRH2,
PYGO1, RALA, RANBP1, RASSF9, RFX3, RIF1, RIPPLY3, RLBP1, RNF17, RNF34, RPL12, RPL14, RPL23A, RPL27, RPL30, RPL31, RPL32, RPL41, RPL5, RPL6, RPL7A, RPLP0, RPLP1, RPS10, RPS12,
RPS14, RPS15A, RPS17, RPS18, RPS24, RPS29, RPS3, RPS3A, RPS6, RPUSD2, RSU1, SAP30, SDR39U1, SENP2, SENP5, SFT2D2, SGCD, SGF29, SGPL1, SLC11A2, SLC22A14, SLC25A5, SLC35F5, SLC5A2, SLC66A3,
SLC6A5, SMC2, SMPD2, SNX15, SOX1, SPRED2, SQSTM1, SSUH2, SSX5, STXBP3, TAAR5, TCP10L, TDRD1, TEX13A, TEX13B, TEX15, THAP11, THG1L, TIAL1, TIMM10, TMCO1, TMEM258, TNFRSF8, TPGS2, TPSG1,
TPT1, TRABD, TRMO, TSSK2, TUBA1B, TXNDC9, TXNRD2, TYMS, UBE2D2, UBE2D4, UBE2K, UBXN1, UNC50, URI1, USP16, USP29, VAX2, VGLL3, XKR8, YIF1B, YY2, ZDHHC4, ZNF280B, ZNF460, ZNRF4
